LJP005 PC3 24H-erlotinib-1.11
Homo sapiens, Enrichr library LINCS L1000 Chem Pert

Set type: genes differentially expressed after treatment with a drug or compound
Resource: https://clue.io/

Up-regulated or higher (22):
AK4, BHLHE41, MYL6B, CHST1, KRT13, MDK, CBR3, TPD52L1, AKR7A2, MAGEA3, CXCR4, ASXL2, NDN, PYCARD, CAV2, GABRP, CFD, PRAME, JUP, NTRK2, WDR7, TIMM9

Down-regulated or lower (31):
ABCC5, ABLIM1, ADIRF, ATP13A3, BEX3, CDC25B, CELF2, EMP1, F3, FSTL1, HSPB8, IRF8, KIF5B, LAMP5, MFAP5, MICAL2, MT1E, RCN1, SAT1, SELL, SERPINB2, SLC38A1, SNRPB, SPARC, TCEAL9,
TIMP1, TNC, TSPAN8, TUBB2A, VAV3, XIST
